# YWHAZ

Organism: Homo sapiens
Source: Harmonizome dataset CM4AI KOLF21J CRISPRi Gene Perturbation Atlas
Set type: gene perturbation
Association: gene-gene perturbation associations by differential expression of gene A following perturbation of gene B
Measurement: gene expression by RNA-seq

tyrosine 3-monooxygenase/tryptophan 5-monooxygenase activation protein, zeta. This gene product belongs to the 14-3-3 family of proteins which mediate signal transduction by binding to phosphoserine-containing proteins. This highly conserved protein family is found in both plants and mammals, and this protein is 99% identical to the mouse, rat and sheep orthologs. The encoded protein interacts with IRS1 protein, suggesting a role in regulating insulin sensitivity. Several transcript variants that differ in the 5' UTR but that encode the same protein have been identified for this gene. [provided by RefSeq, Oct 2008] (NCBI Entrez Gene Database, 7534)

Increased expression (232):
ATP5MGL EMCN TMSB10 DBX2 FRG2C RASGRF1 EPGN PTGER4 SPATA25 LY6K DSC1 NDP GTSF1 IRF8 PRR22 CXorf58 SIX6 ASAH2 TMEM238L GPR179 C1orf87 CSF1R LCE1E TCHH AKAP17A
PNMA5 RASL10A PCDHB8 PCDHB6 PLEKHG7 GOLGA1 PDIA2 CD93 HTR6 CD274 SPANXB1 SCG2 DNASE1L2 TNFSF15 FAM221B C1GALT1C1L CYP4F12 C3orf22 OR13C3 B3GALT2 TMEM217 GPHB5 RGPD3 OTUD6A ARSF
SLC25A41 TMEM191B OR2J3 NEUROD2 KCNJ5 LILRB3 COL8A2 OLFM4 SHCBP1L PARP16 SAXO3 GASK1B FAM241A GBP6 MCHR2 RSPH4A IFIT1B PROZ TSPAN1 OR52E4 CCN5 CCDC198 H2BW2 WASH8P REELD1
FAM246C LOC124903372 SMIM31 MYMK CIBAR2 EZHIP MUCL3 TBX10 GATA2 ZAR1L MEOX1 PYDC1 TRIM60 MAGEB3 C4orf17 RRAGC OAS2 FOXD1 FAM170A SCRT2 OVOL3 LOC124909439 FGFBP1 OPN4 OPN5
C9 EXOC3L4 PRR18 MIP MIA PGC SCARA5 MORC1 GP2 GP5 CYSLTR1 SCML4 SLC32A1 CDH19 PAGE4 APOC4 CLEC4D C18orf63 XPC SLC25A52 TP53AIP1 LRCOL1 PDCL2 GAL3ST2 LRRC46
KCNK7 BRDT MRGPRE CGB7 PCDHGA3 CA5A MOBP GPHRB NMBR SERPINB7 CPN2 LAMB4 LRRN4 OR52N2 RABGEF1 SIGLEC15 IL40 ISL2 THBD RNF225 LRRK2 CATIP EGR2 PRPH CHRNA2
ITGAM LRRC36 SPACA5 CLCA4 AQP1 SLC37A2 JCHAIN LGALS4 IFNK CHIA ANGPTL3 GPRC5D GALR2 OR14A2 HMX1 SPACA1 NPR3 KRTAP4-1 CYTH4 TMCO5A CLCA2 POU3F3 CCDC89 ANK3 ERAP2
GREB1L IER5L PRSS50 PLEKHS1 NPAS4 OR3A1 FGF10 ADGRF5 RAC3 LRRC61 TIA1 GGT1 CLEC18B SMIM47 LRRC8A GDAP2 RRM1 PLP1 NHSL3 TNFSF9 AADACL3 PDCD11 CYP2S1 NPIPB8 F12
RNF11 RMDN3 ZNF485 DCAF13 MED27 NR6A1 LINGO2 LOC122455342 FBXW12 GPSM1 RFX7 A2ML1 MSH6 CCS GUF1 CCDC6 FBXO25 STK25 ATP8B1 COPE NMT2 MAP7D3 USP18 SDS G3BP1
SCN4A ATG16L1 HHAT CDK7 LYG1 ACSL4 ZNF688

Decreased expression (111):
OXTR, ERMAP, YWHAZ, ZNF319, RYR2, SPINK2, C1orf54, GRHL3, MSN, SEMA7A, RPL36, CLK4, KANK2, ZC3H3, ERLIN1, AFF1, TMEM215, KDM5B, PITPNM2, FAM240C, B3GAT2, TRPA1, SYNGR2, RACK1, CHCT1,
SPATA13, CCN2, PGLYRP1, C1QTNF7, CARHSP1, CCP110, IAPP, GDF11, ELP1, CAPS, MAP3K4-AS1, CRX, FSCN3, NECTIN4, ALX4, KCNRG, FRK, SIX2, PKP1, SLC9A7, CXCL14, RAB7B, MUC5B, KCNF1, FAM163A,
GBX1, CH25H, PLET1, CHRFAM7A, SLC51B, GBX2, USP31, POLR2I, IL2RB, CPLANE2, CCR10, CPVL, SRSF8, OST4, TSPAN6, ACE, DEGS2, KATNBL1, CDCP1, GLDN, TMEM208, MTFR2, FAM110D, CHD6, ALDH6A1,
SMAD1, ATP2C2, SLCO1A2, ADGRV1, TRIM3, IKZF4, MAD2L1, NLGN4X, DNPH1, COMMD7, APIP, ZNF277, NLK, APELA, CHCHD2, SINHCAF, BEND7, ZSCAN2, TNFRSF1B, CATSPER2, C21orf58, GSTO1, HS2ST1, H2BC18, SMARCAL1,
PKNOX1, SHOC1, ACTC1, SWI5, MROH6, AOC2, ANKRD9, DOP1B, PLAAT1, FIBCD1, HTRA1
